Gene set: bufexamac-2382
Species: Homo sapiens
Database: Harmonizome dataset CMAP Signatures of Differentially Expressed Genes for Small Molecules
Set type: small molecule perturbation
Association: gene-small molecule associations by differential expression of gene following small molecule perturbation
Measurement: gene expression by microarray

Increased expression (100):
- SLCO2A1 (solute carrier organic anion transporter family member 2A1)
- FLRT2 (fibronectin leucine rich transmembrane protein 2)
- CRIP1 (cysteine rich protein 1)
- PRKAR2A (protein kinase cAMP-dependent type II regulatory subunit alpha)
- OAZ3 (ornithine decarboxylase antizyme 3)
- CD84 (CD84 molecule)
- PRSS22 (serine protease 22)
- ST14 (ST14 transmembrane serine protease matriptase)
- SAPCD1 (suppressor APC domain containing 1)
- GNB1L (G protein subunit beta 1 like)
- RHEB (Ras homolog, mTORC1 binding)
- OPRL1 (opioid related nociceptin receptor 1)
- TTC38 (tetratricopeptide repeat domain 38)
- KLF3 (KLF transcription factor 3)
- CDKL3 (cyclin dependent kinase like 3)
- NPR1 (natriuretic peptide receptor 1)
- ICA1 (islet cell autoantigen 1)
- ENTPD7 (ectonucleoside triphosphate diphosphohydrolase 7)
- MRPS18C (mitochondrial ribosomal protein S18C)
- SLC35F6 (solute carrier family 35 member F6)
- GLRA1 (glycine receptor alpha 1)
- GALNT2 (polypeptide N-acetylgalactosaminyltransferase 2)
- NBR2 (neighbor of BRCA1 lncRNA 2)
- SIGLEC7 (sialic acid binding Ig like lectin 7)
- CDKAL1 (CDKAL1 threonylcarbamoyladenosine tRNA methylthiotransferase)
- SNX13 (sorting nexin 13)
- LIN7A (lin-7 cell polarity scaffold A)
- MYL4 (myosin light chain 4)
- C11orf16 (chromosome 11 open reading frame 16)
- ZFP64 (ZFP64 zinc finger protein)
- PRX (periaxin)
- ZBTB33 (zinc finger and BTB domain containing 33)
- AURKA (aurora kinase A)
- TRPV6 (transient receptor potential cation channel subfamily V member 6)
- NOL3 (nucleolar protein 3)
- CNOT9 (CCR4-NOT transcription complex subunit 9)
- TBXT (T-box transcription factor T)
- GALNT10 (polypeptide N-acetylgalactosaminyltransferase 10)
- ROBO4 (roundabout guidance receptor 4)
- CD59 (CD59 molecule (CD59 blood group))
- MYF5 (myogenic factor 5)
- SGCD (sarcoglycan delta)
- NOTCH4 (notch receptor 4)
- ST8SIA4 (ST8 alpha-N-acetyl-neuraminide alpha-2,8-sialyltransferase 4)
- RRBP1 (ribosome binding protein 1)
- PHC1 (polyhomeotic homolog 1)
- KMT2A (lysine methyltransferase 2A)
- HLCS (holocarboxylase synthetase)
- DHX34 (DExH-box helicase 34)
- ALOX5 (arachidonate 5-lipoxygenase)
- STBD1 (starch binding domain 1)
- CD58 (CD58 molecule)
- KHK (ketohexokinase)
- FERMT1 (FERM domain containing kindlin 1)
- HDAC7 (histone deacetylase 7)
- BTD (biotinidase)
- GART (phosphoribosylglycinamide formyltransferase, phosphoribosylglycinamide synthetase, phosphoribosylaminoimidazole synthetase)
- MTUS1 (microtubule associated scaffold protein 1)
- CYP2A7 (cytochrome P450 family 2 subfamily A member 7)
- HYAL1 (hyaluronidase 1)
- KRT8P12 (keratin 8 pseudogene 12)
- NR6A1 (nuclear receptor subfamily 6 group A member 1)
- HOMER3 (homer scaffold protein 3)
- SPN (sialophorin)
- CDC25C (cell division cycle 25C)
- DGKA (diacylglycerol kinase alpha)
- GSTT4 (glutathione S-transferase theta 4)
- RHBDD3 (rhomboid domain containing 3)
- COL13A1 (collagen type XIII alpha 1 chain)
- GDPD5 (glycerophosphodiester phosphodiesterase domain containing 5)
- SERHL2 (serine hydrolase like 2)
- SLC20A2 (solute carrier family 20 member 2)
- STX1A (syntaxin 1A)
- LOC100131510
- MDFI (MyoD family inhibitor)
- VPS9D1 (VPS9 domain containing 1)
- SPARCL1 (SPARC like 1)
- STAB2 (stabilin 2)
- PTPN11 (protein tyrosine phosphatase non-receptor type 11)
- PTGDR2 (prostaglandin D2 receptor 2)
- CACNA1G (calcium voltage-gated channel subunit alpha1 G)
- NOX5 (NADPH oxidase 5)
- CPN2 (carboxypeptidase N subunit 2)
- MAOA (monoamine oxidase A)
- ALDH4A1 (aldehyde dehydrogenase 4 family member A1)
- PPP2R3B (protein phosphatase 2 regulatory subunit B''beta)
- FCGR2C (Fc gamma receptor IIc (gene/pseudogene))
- GADD45GIP1 (GADD45G interacting protein 1)
- PYGB (glycogen phosphorylase B)
- RASAL2 (RAS protein activator like 2)
- KCNN1 (potassium calcium-activated channel subfamily N member 1)
- HPSE (heparanase)
- AMFR (autocrine motility factor receptor)
- MIOS (meiosis regulator for oocyte development)
- IL1R2 (interleukin 1 receptor type 2)
- MMP24 (matrix metallopeptidase 24)
- ATG10 (autophagy related 10)
- STAT2 (signal transducer and activator of transcription 2)
- DOCK10 (dedicator of cytokinesis 10)
- NFKBIL1 (NFKB inhibitor like 1)

Decreased expression (99):
SLC22A14, CPNE7, TET3, SCAMP4, PAQR6, SLC3A1, SPATS2, ADTRP, EXD3, ANKRD40, SLC25A22, STXBP1, CDK6, LRP5, C14orf93, NIPAL2, TEC, TCTN2, TNRC6B, CLCN6, MEGF8, ARF5, PRKG2, DDN, AHDC1,
BCORL1, SLPI, TRAPPC14, LIG4, SREBF1, OCEL1, SGMS1, CDR2L, SNAPC2, RNF19B, ACP2, TSPAN13, DYRK3, GNG7, JUNB, SLITRK5, ZC2HC1A, IFT81, KDM5C, GTF3C5, CCDC85C, TSPOAP1, IRF9, SIRT1, ZNF222,
FBRS, MBTD1, DDX60, IL1RAPL2, DNAJC13, FAM50B, AVPI1, CPTP, MRPL44, CXCR2, ACYP2, PYCR3, FLCN, GRIP2, FCHO1, AP1G2, CCNJ, TMEM209, MXD3, MTA2, ACVR2A, ARHGEF3, ANKFY1, TMEM109, DIP2A,
OGDH, MBIP, TMEM184B, CIC, USB1, EEF2KMT, ZNF696, METTL2B, SCD5, CD1D, H4C3, ATP10D, DGCR11, TESK1, PPP4R3B, PGPEP1, BTBD7, USP6, CIDEC, BMAL2, CASP7, SCAI, ADA2, KIF1B
